Organism: Homo sapiens
Source: Harmonizome dataset LINCS L1000 CMAP Chemical Perturbation Consensus Signatures
Set type: small molecule perturbation
Association: gene-small molecule associations by differential expression of gene following small molecule perturbation
Measurement: gene expression by L1000 assay

Increased expression (216):
ACP2, INTS5, UCHL1, DCTN2, PLTP, ARFGAP2, VPS4A, EML3, GALNT11, OGFOD2, MPST, SLC38A6, RCC1L, ELF5, CRTAM, MTCH2, PPIE, ZDHHC4, BCR, HGSNAT, NCKIPSD, STAMBP, SNF8, UROD, CUL9,
MAEA, CST3, DRAP1, DENND4B, MED8, ME3, ENTPD3, NFYC, UBXN6, EYA1, BSCL2, SIDT2, VPS51, MGRN1, CSTPP1, ZNF767P, CLMN, NDUFV1, KLHL22, ACO1, TOR3A, ZNF282, MPI, DCAF7, ANXA11,
SLC11A2, NMB, NELFB, GORASP1, NKIRAS2, CYBC1, CMTR1, KLHL27, GPS1, TUFM, PLEKHG3, KAT6A, MLXIP, DYNLRB1, PRSS21, TMEM63A, SLC35E3, PDE9A, COASY, EPHX1, ATP6V0E2, PRAME, CHD8, TCF25, PA2G4,
TRIM68, KLF3-AS1, CSN1S1, SLC25A11, NR1H3, RXRB, GPRC5B, VPS9D1, UNKL, USP14, GFOD3P, ZNF592, HPS4, C11orf68, SAMM50, TBL3, CLCN7, FAM149A, MAGED1, IRF2, PLCB2, NUDCD3, TCF4, MKS1, GPX7,
TCN1, IFT122, GALE, LDHB, CTDSP2, MR1, PPIEL, TAF6, MTG1, PCCA, ZER1, RUSF1, TWF2, ENDOG, CHPF2, FKBP4, CXCL3, SPHK2, ZNF629, WBP1L, CCDC106, LY75, E4F1, LRP1, SLC15A2,
NAGLU, TRANK1, SETD1A, TSC2, NELFE, CLN8, MLST8, REPIN1, CLSTN1, PTDSS2, EPCAM, RPA2, DNPH1, IL16, ICA1, OS9, AP3M2, ELOB, SLC61A1, CENPT, VPS16, ENOSF1, CCL13, LMF1, ATP6V0A1,
PSMB5, ZBTB16, MSRB1, LCMT1, TMEM134, PICK1, PPP1R1A, UBXN1, TUT1, SLC24A1, ZNF785, PREB, ELANE, CX3CL1, RAB36, TCIRG1, ZNF133, IFNB1, TOP3B, FASTK, FHIP2B, POMZP3, DLL3, RAPSN, GTPBP1,
COX15, BTN2A2, RHAG, CXCR3, IFT46, ERCC5, CCS, TNFSF13, EEF1AKMT3, MSRA, NUDT18, PTPN18, EDC4, SKI, COMMD4, MIR124-1HG, PRKCSH, ZNF264, RAB15, ZNF783, MAP6D1, DENND2D, FGFR1, ARL4A, FUCA1,
NMT1, RALGDS, MITF, GALT, SLC16A4, CCDC85B, AGO1, ITGA2B, THAP7, ALG12, COPZ1, RNF40, ZNF3, SMARCD1, TMEM222, OGFOD3

Decreased expression (221):
FEZ1 PPP2CA HSPA9 UFM1 FAM13B RBM39 HNRNPK DCHS1 IFITM3 OR6A2 OR1D2 PRPH H2AZ2 MATR3 PARVA PSG9 ZFR ACKR2 CYP11A1 FANCL HNRNPAB CTNNAL1 EIF4G2 NIPBL COL4A1
MCAM UCN CNOT6 ASCC3 CUL3 GTF2F2 CLEC1A SLC24A2 TEX13A MTRR ATG10 ARK2N OGT GDAP1 ITPRID2 UBE2K SYPL1 APAF1 CHD1 IKZF5 GNA14 EFNB1 DDX60 TOMM20 CACNA1D
THUMPD2 CTNNB1 HSPA4 HLA-F-AS1 RAPGEF4 BPY2 GADD45A NPM1 GLUD2 HNRNPC ZFAND5 GJB4 SPRY4 PLS3 ACLY OLFML2A ZC3H15 CCNK SLC17A4 DDX3X KPNA4 CANX RAP2B ELOC KLHL4
EFCC1 ALLC LIMD1 CSNK1A1 NEFM CALD1 SLC17A6 SKP1 CDC42SE1 PUM2 PRIM2 OAS2 RHOA PAIP1 IFI44L TRA2B OAS3 TRA2A TACR3 NR2C2 SLC25A32 AZIN1 MOGAT2 NHLH2 PSG4
SRY CDKL3 MAL STK10 CKS2 IFITM2 FKTN RPGR YRDC UBR5 IL1RAPL2 PTPN11 EIF3M PEX13 MAS1 DMD RABGGTB FAM163A HNRNPA2B1 RB1CC1 CYP19A1 MINDY3 LCP1 DDX5 CEP15
APOBEC3B TRIAP1 IFI44 SLC17A1 CYP2J2 INO80D SAP30L GCM1 NAA16 TMED7 PRKAA1 FUBP3 EXOSC5 RPIA CCDC7 CLIC4 IFNA21 RPL26 FGF22 LRTM1 IARS1 KCNJ14 NUP153 CD164 PTPRT
GTPBP4 RAP1A ACVRL1 RSL24D1 ZNF536 SCN10A SUN1 KCNIP1 BRIX1 SCN7A RAD21 DNAJB5 PREX2 RTN2 VASP CNBP GPR15 PPP6C EXT1 HLA-DRA SLC6A13 ALDH3B2 NUDT15 RAB11A PPBPP2
GRPR UBE2B FKRP VPS53 CDKN2A BICD2 RBM34 WNT7A TH KITLG TEX11 ZBTB10 HSPA12A DCTN4 KPNA2 PREP CBFB PLA2G2F IFITM1 PLAC1 RAB1A CNTNAP2 NOAZFP VNN2 MRPL33
UBA2 ZFP36 ABCD3 DAG1 LINC00574 CPA4 ADAM20 TOX TOB1 BHMT SCN8A GPR50 MSH4 ACTR2 TRH CHAC1 GNL3 SRP14 OR2B2 FBXW11 SEC23IP

Set: A-61603
